N6AMT1
Homo sapiens, CM4AI KOLF21J CRISPRi Gene Perturbation Atlas, Harmonizome

Up-regulated genes (245):
SLC4A1, MUC6, INPP5D, FA2H, LMOD3, HLF, MS4A4A, IL31RA, CCR3, OPRM1, SMCO1, LTB, MROH6, HS1BP3, RP1L1, CDK15, SOSTDC1, DHH, PLA2G4E, DRAP1, A1BG, LOC124903233, KLHL41, KRT222, NPC1L1,
NCBP2AS2, FIMP1, PRSS41, SPRN, TGM3, TAF7L, WDFY4, SLC47A2, BTBD18, WNK4, CXorf58, GJA3, NT5C2, LASP1NB, SDHAF4, DRC2, UBL4A, AQP7B, POLDIP2, TMEM86B, PRRT1, PHRF1, FAM222B, HORMAD1, IL21R,
KCNK9, FXYD3, CAND2, PGA5, FBXL3, ACTR6, IGF1, KCNH4, NAP1L5, SOX18, IL36G, PTCRA, GLYAT, GIMAP4, C1orf202, POU5F2, ACTL10, MDGA1, PCDHGB6, LY96, CFAP206, LHX6, WBP1L, OR52N2, TREH,
OPN1LW, CBLN3, EGR2, CSTL1, GZMM, DYNAP, RNF115, LMX1B, ZNF487, PTPRA, SPAM1, PAX7, NUDT18, GJB5, NOL8, PAG1, DCTN4, LATS1, SMIM22, PRR29, OASL, P2RY6, ACOT4, IFITM10, AMER2,
NGEF, STAR, CCER2, CFAP161, PLEKHS1, ADAM29, BNC1, ACRBP, ARG1, LILRB3, CNTFR, AFG1L, CD38, CCDC187, CYS1, TTC9B, GPR151, C8orf74, ABT1, SCAP, TMC8, TDO2, GNLY, MANBAL, MS4A15,
PEBP4, GAS6, VSX1, TNFSF18, ABCG8, MYL3, CCNP, RFPL3, MAGEA2B, C1QL3, TOR4A, ANPEP, OLIG2, GDF5, RASGRP3, ZFP92, SLC6A1, WNT4, CCDC190, PUM2, ALKAL1, NMUR2, PCBP4, SYNDIG1L, SCML2,
HKDC1, ADA, RAMP1, CHI3L1, ASB15, HADHB, KRT15, ACE, COL11A2, TEX46, PRDM1, CSDC2, NUDT17, SMTNL1, ERICH3, IHO1, SNAP91, MARCOL, COX6C, DCT, TMEM121, DCTN2, H3-5, PSD2, TMEM59,
FSCN2, IFT80, SLC5A8, SUZ12, LOC124906892, PHF24, SLC32A1, SPINK13, PAX5, PSMD14, ACTL8, HMX1, MAGEA10, FAM217A, SLC2A5, TRAF6, RGS21, RPA4, KLHDC1, PCDH8, ZMYND10, LCORL, DAPL1, PSMB9, CA7,
PTGS2, C17orf107, CCDC33, PGK1, AHDC1, RGS13, RAD51AP2, MFNG, BMP8B, UBA7, CCNB3, EAF1, CCDC9, TOM1, HSD17B13, P3R3URF, ZNF697, SLC37A2, CYP4A22, CD48, PPBP, ZNF491, ACSM5, AMH, POU2AF2,
CAMTA2, SLCO5A1, NSG2, ZNF436, ACSM1, PTK6, CACNA1I, CMTM6, NLRP11, PLEK2, GSK3B, JCHAIN, KLK6, DNAH2, ZFP3, SLC39A5, SIGLEC9, LRIG2, CCDC17, SAT2
